Gene list: Flumatinib (mesylate)_SW 1271
Species: Homo sapiens
Database: Harmonizome dataset Tahoe Therapeutics Tahoe 100M Perturbation Atlas
Description: Flumatinib (mesylate) perturbation in SW 1271 cell line (Tahoe Therapeutics)
Set type: drug perturbation
Association: gene-drug perturbation associations by differential expression of gene following drug perturbation
Measurement: gene expression by RNA-seq

Increased expression (100):
MYH9, VIM, ZNF292, SREK1, SET, SLC2A3, NAP1L1, RPL4, NAMPT, EEF2, PDE4D, NPM1, RNF145, CEP250, HILPDA, PDCD6IP, PHF21A, AKAP13, CHD1, ITCH, ERRFI1, HSP90B1, CAPRIN2, CSNK1A1, HSP90AB1,
TPX2, PTMA, AKAP9, NUP58, ECT2, FMNL2, SMG1, PIKFYVE, SEC23A, NBAS, UACA, HOOK2, MATR3, MSN, TFG, CDCP1, HNRNPU, ARHGAP5, SETD5, PTPN12, BIRC3, RBM25, SRRM2, HNRNPA2B1, RPS12,
HMGB2, RPS2, TOP2A, PPP2R2A, PKM, FLNA, LRRFIP1, PBX3, SPTBN1, RPS17, RAD23B, RPL36, H1-4, CEP170, RSRC2, TBL1XR1, MTMR2, ZNF148, PRELID2, MIS18BP1, TNKS, MAP2K1, SDC4, PUM2, RICTOR,
BAZ1B, SEPTIN2, HSPA8, TPM3, PDS5B, THSD4, SLFN11, PNN, CALR, KMT2E, LRRFIP2, UVRAG, YWHAZ, NCKAP1, CTNNA1, ANKRD28, RPL26, HUWE1, NUP153, SEPTIN7, PRPF40A, HIPK3, RBM26, RPL35, UBR5

Decreased expression (100):
GAPDH TPT1 POTEF IER3 SMURF2 SLC38A2 SRGAP1 EGR1 FNDC3B HMGA2 ANXA2 PHLDB2 CD55 LDHA NF1 PLOD2 SERPINE2 H3-3B B2M FUS SEMA3A ABL2 POLR2A AK1 SEMA3C
FTH1 RPLP1 SASH1 FMN1 CRIM1 RIGI IL6ST ZC3HAV1 IFIT2 STXBP5 NEDD4L VCL ASH1L SAMD4A BTG1 ETF1 ZBTB20 RBMS1 OASL GPC6 PHF14 DPYD ZC3H12C IARS1 S100A9
AP3B1 ZBTB38 SMC5 MAP4K4 CALM2 HLA-C PCNX4 PNRC1 ZSWIM6 AHNAK ABTB2 BCAR3 BOD1L1 ATXN1 S100A10 SPOCK1 UBB ASXL1 NALCN EFNA5 ATG12 CYTH1 PAFAH1B1 JUN GPRC5A
NCOR1 PRR16 SCAMP1 RPS29 GNAQ SLC4A7 SIK2 SMARCC2 INTS6 STARD13 RPL38 CDR2 AHI1 SOD2 PRSS23 OSMR EVI5 SVIL EIF4G3 HLA-B PTPRK ATRX CUX1 DEK HDLBP
